Organism: Homo sapiens
Source: Enrichr library LINCS L1000 Chem Pert
Set type: genes differentially expressed after treatment with a drug or compound
Resource: https://clue.io/

Up-regulated or higher (25):
AFF1, AKAP13, APEH, ASB4, ASCL3, ATG3, ATP2B1, BLCAP, CDC14B, CDHR1, CTNNAL1, DYNC2LI1, EDRF1, EIF2B3, ERLIN1, GAS2, GCLC, HRC, HTR3A, HTR5A, INF2, ING1, MAP3K12, NRF1, ZNF451

Down-regulated or lower (9):
- MAP2K2 (mitogen-activated protein kinase kinase 2)
- ABR (ABR activator of RhoGEF and GTPase)
- OGFRL1 (opioid growth factor receptor like 1)
- DUSP7 (dual specificity phosphatase 7)
- CAPN9 (calpain 9)
- ITGB4 (integrin subunit beta 4)
- MTMR7 (myotubularin related protein 7)
- AIMP2 (aminoacyl tRNA synthetase complex interacting multifunctional protein 2)
- GNG5 (G protein subunit gamma 5)

Gene list: CPC002 PC3 24H-mifepristone-10.0
